Gene set: CRCGN015_MCF10A.WT.HP_24H:N07
Species: Homo sapiens
Database: Harmonizome dataset Carcinogenome Chemical Perturbation Carcinogenicity Signatures
Description: isobutyl nitrite 96.31 um perturbation at 24 h in MCF10A.WT.HP (Carcinogenome)
Set type: small molecule perturbation
Association: gene-small molecule perturbation associations by differential expression of gene following small molecule perturbation
Measurement: gene expression by L1000 assay

Increased expression (12):
- SPAG4 (sperm associated antigen 4)
- AMDHD2 (amidohydrolase domain containing 2)
- WDR7 (WD repeat domain 7)
- HOXA10 (homeobox A10)
- SYNE2 (spectrin repeat containing nuclear envelope protein 2)
- IKBKB (inhibitor of nuclear factor kappa B kinase subunit beta)
- RPP38 (ribonuclease P/MRP subunit p38)
- VGLL4 (vestigial like family member 4)
- LAGE3 (L antigen family member 3)
- DENND2D (DENN domain containing 2D)
- POLE2 (DNA polymerase epsilon 2, accessory subunit)
- OLFML2B (olfactomedin like 2B)

Decreased expression (12):
PSIP1 CANT1 GDF15 COG2 TIMP1 VDAC1 PFN1 KRT14 ARID4B ACOT9 KIF20A MBTPS1
